Organism: Homo sapiens
Source: ChEA3 benchmark signatures
Content: genes that go up after a single transcription factor is knocked out, knocked down or overexpressed (GEO study)

Genes (395):
ACTB, ACTG1, ACTN4, ADAM10, ADAM9, ADAMTS15, ADAMTS9, ADD1, AEBP1, AFDN, AFF4, AGPAT4, AGRN, AHNAK, AJUBA, AKT1, AKT3, ALDH1A3, ALS2, ANKRD11, ANKRD52, ANLN, ANTXR1, ANXA2, APLP2,
APP, ARCN1, ARF1, ARHGAP11A, ARHGAP35, ARHGDIA, ARHGEF12, ASAP1, ASPH, ASXL1, ATP13A3, ATP1A1, ATP2A2, ATP9A, BAZ1B, BCOR, BIRC6, BMPR2, BPNT2, BZW1, CALCOCO2, CALD1, CALM3, CALR, CALU,
CANX, CAP1, CAPNS1, CAV1, CAVIN1, CBX5, CCN1, CCND1, CD164, CD63, CD99, CDC42, CDC50A, CDH2, CDK6, CDKN1A, CDON, CELF2, CENPF, CHD3, CKAP4, CKAP5, CLSTN3, COL4A1, COL4A2,
COL5A2, COLGALT1, CORO1C, CPT1A, CREBBP, CRIM1, CRLF1, CSDE1, CSGALNACT2, CTSZ, CTTN, CUX1, DBN1, DCHS1, DCTN1, DDAH1, DDX17, DDX3X, DDX5, DDX6, DICER1, DLK1, DNAJA1, DNAJB11, DPY19L1,
DSE, DYNC1H1, DYNC1LI2, EFEMP1, EGFR, EID1, EIF4G1, EIF4G2, EIF5, ELK3, EMC1, ENTPD4, EPB41L2, EPB41L3, EPHA2, ERC1, ESYT1, FAM168B, FAM234A, FAM3C, FAT1, FBLN1, FBN1, FBN2, FLNA,
FLNB, FMNL3, FMR1, FNDC3B, FREM2, FSTL1, GALNT10, GALNT16, GALNT2, GANAB, GAPDH, GBF1, GFPT1, GFRA1, GLG1, GNAS, GNB1, GNG12, GNS, GPC4, GPR161, GPX3, GREM1, GXYLT1, H2AZ2,
HACD3, HDLBP, HEG1, HERC2, HIF1A, HIPK2, HMGB1, HMGB2, HMGN1, HMGN2, HNRNPA2B1, HNRNPA3, HNRNPH1, HNRNPM, HNRNPR, HOMER2, HOOK1, HP1BP3, HSP90B1, HSPA5, HSPA8, HSPG2, HUWE1, HYOU1, ID3,
IGF1R, IGF2, IGF2BP1, IGF2R, IGFBP2, IGFBP4, IL6R, IL6ST, ILF3, IQGAP1, ITGA5, ITGAV, ITGB1, JAK1, KDELR2, KIF5B, KIRREL1, KPNB1, KTN1, LAMB1, LCOR, LDHA, LIMA1, LMAN1, LMNA,
LMNB2, LNPEP, LOX, LPGAT1, LRP12, LRRC4B, MACROH2A1, MAGED1, MAGED2, MAMDC2, MAP4K4, MARCHF6, MDK, METAP1, MIB1, MINDY2, MKI67, MKLN1, MLLT11, MLXIP, MME, MPRIP, MSN, MT-CO2, MT-CYB,
MT-ND1, MT-ND2, MT-ND5, MTCL2, MXRA7, MYH10, MYH9, MYL6, MYO9B, NBPF14, NBPF19, NBPF26, NCOR2, NDST1, NES, NEURL1B, NFE2L1, NIBAN2, NID1, NIN, NOMO1, NONO, NOTCH2, NPTN, NQO1,
NRCAM, NRIP3, NSD2, NUCB1, NUCKS1, NUMA1, OLFML2B, OS9, P4HB, PAFAH1B1, PAK2, PALLD, PAX7, PBRM1, PBX1, PCDH7, PDIA4, PEG10, PFKP, PFN1, PGAP1, PKM, PLEC, PLOD1, PLXNB2,
POFUT1, POLR2A, PPIA, PPP1R14C, PRC1, PRKAR1A, PRPF8, PRRC2B, PSMC3, PSMD2, PTGFRN, PXDN, RAB8B, RASA3, RBFOX2, RBM3, RCN1, RCN2, RDX, RER1, REV3L, RFLNA, RFLNB, RGPD5, RHOA,
RHOBTB3, RNASE12, ROCK2, RPN2, RRM2, SAMD4A, SAR1A, SC5D, SCARB2, SCUBE3, SDC2, SDC3, SEC23A, SEC61A1, SECISBP2L, SEL1L3, SEPTIN11, SEPTIN7, SERINC1, SETD7, SGCB, SHISA5, SLC25A21, SLC25A24, SLC26A2,
SLC39A6, SLC44A2, SLC9D1, SMARCA1, SMARCA2, SMARCA4, SMC1A, SMC4, SNRNP200, SOAT1, SON, SORT1, SOX11, SPTAN1, SPTBN1, STMN1, SUN1, SUN2, SUSD5, SYNE1, TCAF1, TGOLN2, THBS1, THBS3, TIMP2,
TLN1, TM9SF3, TMEM59, TMPO, TMX3, TNFRSF10B, TNFRSF10D, TOP2A, TOR1AIP2, TPI1, TPM1, TPM2, TPX2, TRAM2, TRIM44, TRIP12, TSPAN3, TTYH3, TUBA1A, TUBA1B, TUBB2A, TUBB4B, TUBB6, TWSG1, TXNRD1,
TYMP, TYMS, UBA1, UBB, UBR4, UGCG, UHMK1, UHRF1, UQCRC1, USP22, USP47, UTRN, VCP, VDAC1, VIM, YME1L1, YWHAB, YWHAZ, ZC3H11A, ZNF462

Experiment: PAX7 OE H9 HUMAN GSE98976 PROLIFMYOG RNASEQ UP
